Organism: Homo sapiens
Source: Harmonizome dataset LINCS L1000 CMAP Signatures of Differentially Expressed Genes for Small Molecules
Set type: small molecule perturbation
Association: gene-small molecule associations by differential expression of gene following small molecule perturbation
Measurement: gene expression by L1000 assay

Increased expression (97):
IFI27 HOXA5 SESN1 AQP8 TIPARP CRABP2 H4C3 MS4A12 CXCL11 KLF6 FBXO11 RAB11FIP1 CLIC5 CD24 GPNMB IGF1R GREB1 ID4 ROBO1 CXCL10 SERINC5 NCK1 BEX4 CELF2 INSM1
IFRD1 C1orf115 FGFR2 SPARCL1 IFIT1 TXNIP PRKAR2B PTN CENPU CKB XIST RGCC NUPR1 DDIT4 PLEKHF2 CDS1 HCAR3 SOCS1 RSAD2 IDO1 FZD5 ARMCX1 GADD45B CD52 TSKU
MEIS2 CLDN3 IFI44 ETS2 CCL5 HLA-G H2BC5 BCL2A1 GLUL CA4 HMGCS1 SCG2 STXBP6 CEACAM7 HEY1 SCGB2A1 SCGB1D2 NTRK2 IFIT3 CTSV H1-2 IGFBP5 NRIP1 EPHX1 PRG2
EPCAM KCNJ2 VTCN1 SCGB2A2 TP53BP2 TTC39A CPE CXCL9 ISYNA1 CD36 ID3 DUSP14 1060P11.3 KLF10 PCK1 NFIL3 CD177 ST6GALNAC5 CDC50B CLC S100A14 CRABP1

Decreased expression (92):
- ABCC3 (ATP binding cassette subfamily C member 3)
- ACSL5 (acyl-CoA synthetase long chain family member 5)
- ACTN1 (actinin alpha 1)
- ADGRG6 (adhesion G protein-coupled receptor G6)
- AGT (angiotensinogen)
- AK1 (adenylate kinase 1)
- ANKRD10 (ankyrin repeat domain 10)
- AQP3 (aquaporin 3 (Gill blood group))
- ASCC3 (activating signal cointegrator 1 complex subunit 3)
- BAZ1A (bromodomain adjacent to zinc finger domain 1A)
- BIN1 (bridging integrator 1)
- BRCA1 (BRCA1 DNA repair associated)
- C1RL (complement C1r subcomponent like)
- C1S (complement C1s)
- CAPRIN2 (caprin family member 2)
- CCND1 (cyclin D1)
- CCNF (cyclin F)
- CD302 (CD302 molecule)
- CDR2L (cerebellar degeneration related protein 2 like)
- CEMIP (cell migration inducing hyaluronidase 1)
- CEMIP2 (cell migration inducing hyaluronidase 2)
- CPS1 (carbamoyl-phosphate synthase 1)
- CRK (CRK proto-oncogene, adaptor protein)
- DCN (decorin)
- DHRS2 (dehydrogenase/reductase 2)
- DIXDC1 (DIX domain containing 1)
- DKK1 (dickkopf Wnt signaling pathway inhibitor 1)
- DUSP5 (dual specificity phosphatase 5)
- DUSP6 (dual specificity phosphatase 6)
- EPN2 (epsin 2)
- ERBB3 (erb-b2 receptor tyrosine kinase 3)
- FGB (fibrinogen beta chain)
- FLRT3 (fibronectin leucine rich transmembrane protein 3)
- FOSL1 (FOS like 1, AP-1 transcription factor subunit)
- FUT8 (fucosyltransferase 8)
- GALNT1 (polypeptide N-acetylgalactosaminyltransferase 1)
- GATM (glycine amidinotransferase)
- GLDC (glycine decarboxylase)
- GRWD1 (glutamate rich WD repeat containing 1)
- GSTM3 (glutathione S-transferase mu 3)
- HBB (hemoglobin subunit beta)
- HOPX (HOP homeobox)
- HOXC6 (homeobox C6)
- IER3 (immediate early response 3)
- IFRD2 (interferon related developmental regulator 2)
- IGFBP1 (insulin like growth factor binding protein 1)
- ITGA6 (integrin subunit alpha 6)
- KRT7 (keratin 7)
- LAMC1 (laminin subunit gamma 1)
- LRRC41 (leucine rich repeat containing 41)
- LYPLA1 (lysophospholipase 1)
- MACF1 (microtubule actin crosslinking factor 1)
- MALT1 (MALT1 paracaspase)
- MAP1B (microtubule associated protein 1B)
- MBNL2 (muscleblind like splicing regulator 2)
- NNMT (nicotinamide N-methyltransferase)
- NR1H3 (nuclear receptor subfamily 1 group H member 3)
- NUP62 (nucleoporin 62)
- NUP85 (nucleoporin 85)
- PAN2 (poly(A) specific ribonuclease subunit PAN2)
- PCBP4 (poly(rC) binding protein 4)
- PCCA (propionyl-CoA carboxylase subunit alpha)
- PHLDA1 (pleckstrin homology like domain family A member 1)
- PREB (prolactin regulatory element binding)
- PRKCA (protein kinase C alpha)
- PROS1 (protein S)
- RECQL (RecQ like helicase)
- RPS6KA1 (ribosomal protein S6 kinase A1)
- RXYLT1 (ribitol xylosyltransferase 1)
- S100A2 (S100 calcium binding protein A2)
- S100P (S100 calcium binding protein P)
- SERPINB5 (serpin family B member 5)
- SERPINE1 (serpin family E member 1)
- SIK1 (salt inducible kinase 1)
- SLC16A3 (solute carrier family 16 member 3)
- SLC38A1 (solute carrier family 38 member 1)
- SLC39A4 (solute carrier family 39 member 4)
- SPATA20 (spermatogenesis associated 20)
- SRC (SRC proto-oncogene, non-receptor tyrosine kinase)
- SRPX2 (sushi repeat containing protein X-linked 2)
- STEAP1 (STEAP family member 1)
- TFPI (tissue factor pathway inhibitor)
- TFPI2 (tissue factor pathway inhibitor 2)
- TGFBR2 (transforming growth factor beta receptor 2)
- TIMM9 (translocase of inner mitochondrial membrane 9)
- TM4SF1 (transmembrane 4 L six family member 1)
- TNFRSF10B (TNF receptor superfamily member 10b)
- TRAPPC3 (trafficking protein particle complex subunit 3)
- TUBA4A (tubulin alpha 4a)
- UBE3C (ubiquitin protein ligase E3C)
- UGT2B28 (UDP glucuronosyltransferase family 2 member B28)
- WSB2 (WD repeat and SOCS box containing 2)

Set: BRD-U43867373_-666_HEPG2_6.0_h_10.0_um
